Gene list: CPC006 HCC515 24H-BRD-K56343971-10.0
Species: Homo sapiens
Database: Enrichr library LINCS L1000 Chem Pert
Set type: genes differentially expressed after treatment with a drug or compound
Resource: https://clue.io/

Up-regulated or higher (61):
FERRY3, PPARG, ERLIN1, TRIM13, MAIP1, CYP2W1, CBLL1, LOX, CAV2, CDHR1, HSD17B11, THAP11, ARID5A, ADCY2, CEP76, GRID2, AMACR, COL8A2, EMX1, CPA4, ITGA6, CCR9, SNCA, HFE, ITGAE,
POLE2, ASCL1, CCL25, MVB12B, FAM149B1, DRD2, CORIN, JUN, ANP32A, GNG13, NPR1, GAL3ST1, LCN2, PAX4, BTF3P11, CRTC1, ITGA5, UBQLN2, CHRNA9, DCAF10, CROCC, KIAA0509, GREM2, RBM15B, CDH3,
CAV3, SH3BP5, RRP8, STXBP2, AMDHD2, DYNC2LI1, ASCC1, C2CD5, ASRGL1, C11ORF48, AXL

Down-regulated or lower (69):
AADAC, STAT5B, NFX1, ALAD, ANKRD2, RPL39L, BICD2, RAB31, ARL6IP4, CRK, ATP5F1D, SHC1, ADGRA2, ATP6V1D, ATRX, ARID4B, COPZ2, AHCYL2, OXCT1, SATB1, DEGS1, ADGRE3, RETREG2, LAMA3, GABBR1,
APOA1, ZC2HC1C, H2AC6, DCAKD, GPX7, BRAP, BACH1, SPAG7, BCL6, AURKA, AMD1, ABHD5, GTF3A, CAD, CALCRL, CRISP3, GUCY1A2, DUSP7, REEP4, CD247, KCNJ12, PMAIP1, GABRG2, KIFBP, SACK1E,
CENPN, SMYD3, SMC4, EED, PTPRC, TRAM2, CNOT4, APRT, ARID5B, FOLH1, TGFBR2, COX5A, GP6, WIPF2, ADRA1A, ATP8B4, CDKL3, PRRC2C, ARL1
